Set: Siponimod
Species: Homo sapiens
Database: Harmonizome dataset DeepCoverMOA Drug Mechanisms of Action
Link: https://pubchem.ncbi.nlm.nih.gov/compound/44599207
Set type: drug perturbation
Association: gene-small molecule associations by differential expression of gene following small molecule perturbation
Measurement: protein expression by mass spectrometry

High expression (100):
- MYH7 (myosin heavy chain 7)
- VAV1 (vav guanine nucleotide exchange factor 1)
- PRELID3B (PRELI domain containing 3B)
- CCDC150 (coiled-coil domain containing 150)
- TMC4 (transmembrane channel like 4)
- CFAP57 (cilia and flagella associated protein 57)
- DNAH5 (dynein axonemal heavy chain 5)
- TTLL4 (tubulin tyrosine ligase like 4)
- LIN7A (lin-7 cell polarity scaffold A)
- DIPK1B (divergent protein kinase domain 1B)
- PLIN2 (perilipin 2)
- PKM (pyruvate kinase M1/2)
- ABCA13 (ATP binding cassette subfamily A member 13)
- DZIP3 (DAZ interacting zinc finger protein 3)
- HMGCR (3-hydroxy-3-methylglutaryl-CoA reductase)
- DDTL (D-dopachrome tautomerase like)
- LONP2 (lon peptidase 2, peroxisomal)
- ACTBL2 (actin beta like 2)
- SIPA1L2 (signal induced proliferation associated 1 like 2)
- MAT1A (methionine adenosyltransferase 1A)
- KIAA1210 (KIAA1210)
- ZNF414 (zinc finger protein 414)
- FKBP1A (FKBP prolyl isomerase 1A)
- ACOX1 (acyl-CoA oxidase 1)
- FKBP4 (FKBP prolyl isomerase 4)
- SERPINC1 (serpin family C member 1)
- TOB2 (transducer of ERBB2, 2)
- MRPS18C (mitochondrial ribosomal protein S18C)
- ARHGEF28 (Rho guanine nucleotide exchange factor 28)
- PLAUR (plasminogen activator, urokinase receptor)
- RGN (regucalcin)
- KLHL15 (kelch like family member 15)
- PRPS1 (phosphoribosyl pyrophosphate synthetase 1)
- ZBTB7B (zinc finger and BTB domain containing 7B)
- PLD6 (phospholipase D family member 6)
- ZNF777 (zinc finger protein 777)
- NEMP2 (nuclear envelope integral membrane protein 2)
- TUFT1 (tuftelin 1)
- HSPA14 (heat shock protein family A (Hsp70) member 14)
- FBXL3 (F-box and leucine rich repeat protein 3)
- CENPH (centromere protein H)
- KANK3 (KN motif and ankyrin repeat domains 3)
- LCORL (ligand dependent nuclear receptor corepressor like)
- PIGL (phosphatidylinositol glycan anchor biosynthesis class L)
- ARL16 (ARF like GTPase 16)
- LEPROTL1 (leptin receptor overlapping transcript like 1)
- LSM5 (LSM5 homolog, U6 small nuclear RNA and mRNA degradation associated)
- CEP70 (centrosomal protein 70)
- DNAJC6 (DnaJ heat shock protein family (Hsp40) member C6)
- RHOT2 (ras homolog family member T2)
- SNX5 (sorting nexin 5)
- STK17B (serine/threonine kinase 17b)
- DOCK3 (dedicator of cytokinesis 3)
- RPL37A (ribosomal protein L37a)
- ABHD3 (abhydrolase domain containing 3, phospholipase)
- SAYSD1 (SAYSVFN motif domain containing 1)
- CHCHD6 (coiled-coil-helix-coiled-coil-helix domain containing 6)
- EED (embryonic ectoderm development)
- SFXN4 (sideroflexin 4)
- PTPDC1 (protein tyrosine phosphatase domain containing 1)
- UBE2D3 (ubiquitin conjugating enzyme E2 D3)
- ADCY9 (adenylate cyclase 9)
- HNRNPA1 (heterogeneous nuclear ribonucleoprotein A1)
- ARHGEF35 (Rho guanine nucleotide exchange factor 35)
- TRMT61A (tRNA methyltransferase 61A)
- ALG14 (ALG14 UDP-N-acetylglucosaminyltransferase subunit)
- TP73 (tumor protein p73)
- VIM (vimentin)
- ABHD15 (abhydrolase domain containing 15)
- TRHDE (thyrotropin releasing hormone degrading enzyme)
- PNPLA2 (patatin like domain 2, triacylglycerol lipase)
- NAF1 (nuclear assembly factor 1 ribonucleoprotein)
- SLC71A2 (solute carrier family 71 member 2)
- PAQR7 (progestin and adipoQ receptor family member 7)
- ZNF136 (zinc finger protein 136)
- FEM1A (fem-1 homolog A)
- TJP1 (tight junction protein 1)
- SKIL (SKI like proto-oncogene)
- SQLE (squalene epoxidase)
- NAA40 (N-alpha-acetyltransferase 40, NatD catalytic subunit)
- DES (desmin)
- BORA (BORA aurora kinase A activator)
- PIGH (phosphatidylinositol glycan anchor biosynthesis class H)
- MIMS2 (mitochondrial inner membrane structural 2)
- AKTIP (AKT interacting protein)
- PCYT1B (phosphate cytidylyltransferase 1B, choline)
- FOXRED2 (FAD dependent oxidoreductase domain containing 2)
- PPHLN1 (periphilin 1)
- ADISSP (adipose secreted signaling protein)
- LRIG3 (leucine rich repeats and immunoglobulin like domains 3)
- SURF2 (surfeit 2)
- TIAM2 (TIAM Rac1 associated GEF 2)
- ZNF714 (zinc finger protein 714)
- PJA2 (praja ring finger ubiquitin ligase 2)
- AEBP2 (AE binding protein 2)
- CIAO3 (cytosolic iron-sulfur assembly component 3)
- NECTIN2 (nectin cell adhesion molecule 2)
- PIR (pirin)
- MBOAT2 (membrane bound glycerophospholipid O-acyltransferase 2)
- POLD2 (DNA polymerase delta 2, accessory subunit)

Low expression (100):
PIP, SBSN, FBN3, FSTL3, WWC3, DNAH12, SH2B3, TFPI, GON7, HSBP1, ADIRF, MIEN1, BANF1, SMIM26, KMT2C, BTBD9, DBI, PAIP2, IFT43, RASSF2, TMSB10, RABEP2, IGF1R, S100A6, PAH,
HNRNPU, NR1D2, BAG4, SLC26A6, MT1L, BMP4, MT1X, TMEM135, MED10, CBR3, HBA1, APOB, ATP5PF, TLE5, MRPL50, ATP9A, S100A14, KCNK5, VMA21, BORCS5, ERH, PSAP, CECR2, LRP10, AMPD1,
NFYB, ZC3H12A, DAP, CDKN1B, ETV5, PTK6, NRBF2, ZNF524, MBP, MT1E, HROB, ABRACL, CPLANE1, TRIM29, PFDN1, CLTA, AGTPBP1, TRIM35, GSTZ1, S100A11, FAM219B, ALG12, ZC3H6, MT1F, TOP1MT,
KDM8, ZNF724, SLC39A7, MTPN, SARDH, SPTB, ABHD13, SIGIRR, MCOLN3, DEPTOR, CYP27B1, BLOC1S1, MXRA7, ALDOC, DUSP5, KMT2B, DLG2, RNASEL, GID8, NUTF2, LIPT1, DNAH2, ANGPTL4, IGFBP3, OSBPL2
